Gene list: fluphenazine-6996
Species: Homo sapiens
Database: Harmonizome dataset CMAP Signatures of Differentially Expressed Genes for Small Molecules
Set type: small molecule perturbation
Association: gene-small molecule associations by differential expression of gene following small molecule perturbation
Measurement: gene expression by microarray

Increased expression (99):
- ABCA5 (ATP binding cassette subfamily A member 5)
- ACTR8 (actin related protein 8)
- AKAP9 (A-kinase anchoring protein 9)
- ANKMY1 (ankyrin repeat and MYND domain containing 1)
- ANKRA2 (ankyrin repeat family A member 2)
- ANKRD12 (ankyrin repeat domain 12)
- ANXA2P3 (annexin A2 pseudogene 3)
- ARIH2 (ariadne RBR E3 ubiquitin protein ligase 2)
- ATF3 (activating transcription factor 3)
- ATP6V0E1 (ATPase H+ transporting V0 subunit e1)
- ATXN1 (ataxin 1)
- AURKA (aurora kinase A)
- BAHCC1 (BAH domain and coiled-coil containing 1)
- C19orf73 (chromosome 19 open reading frame 73)
- CA5BP1 (carbonic anhydrase 5B pseudogene 1)
- CBFA2T2 (CBFA2/RUNX1 partner transcriptional co-repressor 2)
- CCDC93 (CCC complex scaffolding subunit CCDC93)
- CCNG2 (cyclin G2)
- CCR7 (C-C motif chemokine receptor 7)
- CD59 (CD59 molecule (CD59 blood group))
- CFAP44 (cilia and flagella associated protein 44)
- CHRNB1 (cholinergic receptor nicotinic beta 1 subunit)
- COL5A1 (collagen type V alpha 1 chain)
- CTH (cystathionine gamma-lyase)
- CTNS (cystinosin, lysosomal cystine transporter)
- CXCR4 (C-X-C motif chemokine receptor 4)
- CYLD (CYLD lysine 63 deubiquitinase)
- DUSP4 (dual specificity phosphatase 4)
- EGR1 (early growth response 1)
- EMC1 (ER membrane protein complex subunit 1)
- EMID1 (EMI domain containing 1)
- EPHA1 (EPH receptor A1)
- EPN2 (epsin 2)
- ERN2 (endoplasmic reticulum to nucleus signaling 2)
- F3 (coagulation factor III, tissue factor)
- FADS3 (fatty acid desaturase 3)
- FGFR2 (fibroblast growth factor receptor 2)
- GPR87 (G protein-coupled receptor 87)
- HEXA (hexosaminidase subunit alpha)
- HMGCS1 (3-hydroxy-3-methylglutaryl-CoA synthase 1)
- IFNAR1 (interferon alpha and beta receptor subunit 1)
- IFT27 (intraflagellar transport 27)
- IL27RA (interleukin 27 receptor subunit alpha)
- IL4R (interleukin 4 receptor)
- INSIG1 (insulin induced gene 1)
- IRF2BP1 (interferon regulatory factor 2 binding protein 1)
- IRF6 (interferon regulatory factor 6)
- ISG20 (interferon stimulated exonuclease gene 20)
- JUN (Jun proto-oncogene, AP-1 transcription factor subunit)
- KLHL24 (kelch like family member 24)
- KMT5A (lysine methyltransferase 5A)
- KRIT1 (KRIT1 ankyrin repeat containing)
- KRT19P2 (keratin 19 pseudogene 2)
- LDLR (low density lipoprotein receptor)
- LIG3 (DNA ligase 3)
- LPIN1 (lipin 1)
- MAFF (MAF bZIP transcription factor F)
- MAPKAPK2 (MAPK activated protein kinase 2)
- MAST4 (microtubule associated serine/threonine kinase family member 4)
- MED12 (mediator complex subunit 12)
- MVD (mevalonate diphosphate decarboxylase)
- NAV2 (neuron navigator 2)
- NDRG1 (N-myc downstream regulated 1)
- NEDD9 (neural precursor cell expressed, developmentally down-regulated 9)
- NKX3-2 (NK3 homeobox 2)
- OAS3 (2'-5'-oligoadenylate synthetase 3)
- PAQR6 (progestin and adipoQ receptor family member 6)
- PCDHA6 (protocadherin alpha 6)
- PHLDA1 (pleckstrin homology like domain family A member 1)
- PLCD1 (phospholipase C delta 1)
- PRKAR1B (protein kinase cAMP-dependent type I regulatory subunit beta)
- PTGES (prostaglandin E synthase)
- RAB27B (RAB27B, member RAS oncogene family)
- RAB30 (RAB30, member RAS oncogene family)
- RABEP2 (rabaptin, RAB GTPase binding effector protein 2)
- RCBTB1 (RCC1 and BTB domain containing protein 1)
- RRAGB (Ras related GTP binding B)
- RUNX1 (RUNX family transcription factor 1)
- SAT1 (spermidine/spermine N1-acetyltransferase 1)
- SFI1 (SFI1 centrin binding protein)
- SH3BP2 (SH3 domain binding protein 2)
- SIDT2 (SID1 transmembrane family member 2)
- SIGLEC15 (sialic acid binding Ig like lectin 15)
- SIK1 (salt inducible kinase 1)
- SLC7A11 (solute carrier family 7 member 11)
- SQSTM1 (sequestosome 1)
- SRCAP (Snf2 related CREBBP activator protein)
- SREBF2 (sterol regulatory element binding transcription factor 2)
- SYBU (syntabulin)
- TAP2 (transporter 2, ATP binding cassette subfamily B member)
- TBCD (tubulin folding cofactor D)
- TK2 (thymidine kinase 2)
- TRIM2 (tripartite motif containing 2)
- TTLL1 (TTL family tubulin polyglutamylase complex subunit L1)
- TULP3 (TUB like protein 3)
- WDR19 (WD repeat domain 19)
- ZMYND8 (zinc finger MYND-type containing 8)
- ZNF606 (zinc finger protein 606)
- ZNF609 (zinc finger protein 609)

Decreased expression (100):
WDR33, MRPL52, CTAGE9, DYNC2H1, WDR76, ERMAP, ROM1, DDX31, UBQLN4, ATAD5, KLF2, ZSCAN26, CALCOCO1, ARMC6, VPS33A, LMBR1L, CAPRIN2, XYLT2, ZNF276, CRYGC, REM1, PIP5K1A, TSPYL2, OGDH, GPRASP3,
ACADSB, WDR62, COPS7B, CHST7, GALK1, GNG4, MGC12488, GTF3C5, KIFC1, MAP9, ZCWPW1, OR7E47P, ZNF350, NPY5R, ALKBH4, LAMA5, MITF, PIGH, GRWD1, PDK2, PRELID3A, VGF, MXD3, ARHGAP10, SLC38A12,
KRI1, CLCN5, GAN, HPS6, HIRA, ASH1L, REPS2, URB2, ECHDC3, LIN7B, THAP4, SH2D4A, C10orf95, KREMEN2, C9orf40, LYRM9, BFSP1, CPPED1, APBB3, ALOX12P2, SEMA4D, JMJD4, PLD3, ATF7IP2, SFT2D2,
DNAL4, CLCN2, WDR91, BACE1, FAM222B, C5, RAB3A, AXIN1, KLHL26, LZTR1, EOGT, EPHA2, INF2, SLC12A8, ZNF510, FAAH, WRAP73, FGGY, LY6D, URM1, ANKRD13C-DT, ASB7, ZNF324, GPATCH3, TMC7
